A549 TRANYLCYPROMINE 100NM 24H
Homo sapiens, Enrichr library Sciplex Drug Perturbation Signatures 2025

Set type: genes differentially expressed after treatment with a drug or compound
Resource: https://jaspar.elixir.no/

Up-regulated or higher (499):
ABHD3, ABLIM1, ACLY, ACTG1, ADNP, AFTPH, AHCTF1, AHCYL1, AKAP11, AKR1C3, ALDH3A1, ALG8, ALKBH5, ANKFY1, ANLN, ANXA1, ANXA2, ARHGDIA, ARID1A, ARL4C, ARL6IP1, ARSL, ASTN2, ATAD2, ATG2A,
ATG7, ATL2, ATP1B3, ATP2A2, ATP2B1, ATP5F1B, ATP6V1E1, AURKA, B4GALT4, BASP1, BBS4, BCL7C, BLM, BLTP2, BRCC3, BRD2, BRI3BP, BSG, C1QBP, CALR, CALU, CAMKK2, CAMKMT, CANX, CAVIN1,
CBR1, CCDC159, CCDC186, CCDC88A, CCNI, CCT3, CD109, CD24, CD81, CD99L2, CDK12, CELSR1, CEMIP2, CENPB, CENPF, CENPI, CEP112, CEP128, CERS6, CGAS, CHD9, CHML, CHRNA5, CHST11, CLASP2,
CLDN2, CLIP1, CLPB, CLPTM1, CLU, CNBP, CNIH1, CNOT10, COPB1, COX8A, CPSF2, CST3, CSTPP1, CTSS, CUEDC1, DAND5, DAZAP1, DCAF6, DCAF7, DCP1A, DDX17, DDX56, DERA, DHDDS, DHX29,
DIAPH1, DIAPH3, DIS3L, DNAJC5, DNM1L, DNMT1, DOCK1, DPYD, DSG2, DSTN, DTD1, DUSP16, DYNC2I2, E2F2, ECE1, EDF1, EGLN1, EIF2B3, EIF3A, EIF3D, EIF3I, EIF3K, EIF4B, EIF4G2, EIF5AL1,
EMC10, ENO1, EPB41L4A, EPS15, ERC1, EREG, ERN1, ERP44, EVPL, EXOC4, FADS2, FAM120A, FBXL20, FBXW7, FERMT1, FKBP9, FLNA, FLNB, FTL, FXYD5, FXYD6-FXYD2, GALNT10, GAPDH, GEMIN5, GGA2,
GIT2, GJD3, GLIS3, GLS2, GNPDA1, GOLGA4, GOLGB1, GPC1, GPC6, GPX2, GSTP1, GTF2IRD1, GTF3C2, GTPBP4, GTSE1, GULP1, GYS1, HECTD1, HECTD4, HINT1, HKDC1, HMGA2, HMMR, HNRNPAB, HNRNPUL1,
HSD17B12, HSF1, HSP90AA1, HSP90AB1, HSP90B1, HSPB1, IDH3B, IGF2BP1, IGFBP3, IKBKB, IL18, INVS, ITGB1, IWS1, JAK1, KANK1, KANK2, KAT2B, KCMF1, KCTD20, KDELR2, KDM4B, KIF11, KIF14, KIF18B,
KIF21A, KIF2A, KNTC1, KPNB1, KRT18, KRT7, KRT8, KRT81, LAMB1, LAMP1, LAMP2, LAPTM4B, LARP1, LARS1, LCMT1, LDHB, LDLR, LGALS3BP, LIMCH1, LIMK1, LMF2, LOC112694756, LRP11, LRPPRC, LY6E,
LYPLA1, MAGT1, MAP2K1, MAP7, MAPK14, MBOAT7, MBTD1, MBTPS1, MCM4, MCM7, MEA1, MED16, MESD, METRN, METTL8, MORF4L1, MPZL1, MRPL36, MRPL42, MRPS18B, MRTO4, MTHFD1, MTMR12, MTMR9, MTPN,
MTX2, MUSK, MVP, MXD4, MYADM, MYEOV, MYO10, MYO19, MYO1E, MYO5C, MYOF, NCAPD2, NCAPG2, NCLN, NDUFA10, NEB, NEBL, NEDD8, NFE2L1, NFIA, NIN, NOL9, NOP56, NR3C1, NRIP1,
NT5DC1, NUFIP2, NUMB, NUP155, NVL, OGA, OS9, P2RY6, PAFAH1B1, PAICS, PARN, PBX3, PCDH9, PCM1, PCNX2, PDCD11, PDE10A, PDE4B, PDGFD, PDPR, PES1, PHLPP1, PIEZO1, PIGN, PKM,
PLCB4, PLCE1, PLEC, PLEKHA6, PLOD2, POLDIP2, POLR1B, POTEF, POU2F1, PPP1R9A, PPP3CA, PRAG1, PRG2, PRKAG1, PRKCSH, PRKD2, PRPF40A, PRR11, PRRC2B, PRRC2C, PSMC3, PSMD1, PSMD8, PTK2, PTPN13,
PTPN2, PTPRG, QSER1, RAB10, RAB11FIP5, RABEP1, RABGAP1L, RACK1, RAD21, RAD51B, RAI1, RBM23, RBM25, RBMX, RC3H1, RFX3, RNASEH1, RNASEK, RNF103-CHMP3, RNF213, RNF24, RNFT2, RPL13A, RPL19, RPL23,
RPL36A, RPL7L1, RPL9, RPLP1, RPS14, RPS16, RPS18, RPS19, RPS2, RPS21, RPS23, RPS27A, RPS29, RPS5, RPSA, RSL1D1, RTN3, RTN4, SAMD8, SCD, SCLT1, SDC1, SEC63, SEPTIN6, SERBP1,
SERINC3, SESN3, SET, SETD5, SFPQ, SH2D4A, SH3GL1, SHLD2, SHTN1, SKIC3, SLC25A23, SLC25A33, SLC35B4, SLC35F5, SLC38A6, SLC3A2, SLC6A4, SLC7A5, SLK, SLMAP, SMAD3, SNF8, SNRPB, SNX17, SNX24,
SNX4, SNX6, SOCS4, SOS2, SOX12, SPIDR, SPOP, SPTBN1, SRGAP2C, SRRM2, ST6GAL2, STARD3, STAT5B, STIL, STIP1, STRBP, SUPV3L1, SYMPK, SYNE2, SYNM, SYNRG, TAGLN2, TASOR2, TATDN1, TBC1D5,
TBL1X, TBL1XR1, TEAD1, TEAD4, TFRC, TGFB1, THADA, TIMCC, TKT, TLN1, TM4SF20, TMCC1, TMEM214, TMEM267, TMSB10, TNFAIP1, TOGARAM1, TPGS1, TPI1, TPM3, TPX2, TRAM1, TRAPPC9, TRIM28, TRIM5,
TRIP12, TRNT1, TRRAP, TTC1, TUBA1B, TUBB, TUBB4B, TUBB6, TUFM, TUSC3, TXN2, TYW1, U2SURP, UBAP2, UBE2G1, UBE2I, UBE2S, UBL4A, UCHL1, UCP2, UGGT1, UGGT2, USP25, USP48, USP49,
USP54, VCAN, VPS13D, WDR43, WNK1, WNT7B, WWOX, XPO1, XRCC4, XRCC5, XRN1, YTHDF3, YWHAB, YWHAE, YWHAZ, ZBTB35, ZBTB44, ZC3H13, ZEB1, ZFP36L2, ZNF217, ZNF33B, ZNF566, ZNF680

Down-regulated or lower (500):
AARS1, ABCC2, ABCC3, ABCC4, ABCG1, ABHD2, ABL1, ABL2, ABTB2, ABTB3, ACACA, ACBD6, ACER3, ACSL3, ADCY8, AFF1, AGAP1, AGFG1, AGO2, AHI1, AK1, AKAP12, AKAP13, AKT3, ALCAM,
ALDH1A1, ANAPC16, ANK3, ANP32B, ANXA4, APBB2, APP, APPBP2, APTX, ARFGEF1, ARHGAP26, ARHGAP35, ARHGAP5, ARHGEF28, ARHGEF3, ARID4A, ARIH1, ARL15, ARMC9, ARRB1, ASAP2, ASXL1, ATAD2B, ATP11B, B4GALT1,
BABAM2, BAIAP2L1, BAZ2A, BCAS3, BCL2L13, BICD1, BIRC6, BLTP1, BLTP3B, BMERB1, BMPR1A, BMPR1B, BMPR2, BOD1L1, BRAF, C2CD5, C5, CACNA1D, CAMK2D, CAPZA1, CARMIL1, CCDC57, CCNYL1, CD151, CD44,
CDC42BPB, CDC73, CEP126, CEP170, CEP350, CFAP44, CFLAR, CHFR, CHMP1A, CLIP2, CMSS1, CNNM1, CNTN1, CNTNAP3B, COA1, COG5, COPA, COPE, CPEB4, CRADD, CRIM1, CRK, CRTC3, CSDE1, CSNK2A2,
CTBP2, CTCF, CUX1, CXCL5, CYB5B, CYP24A1, DAPK1, DCBLD2, DCTN2, DCUN1D4, DDAH1, DDIT3, DENND4C, DLG1, DLG5, DNAAF9, DNAH14, DNM1, DNM2, DOCK4, DOCK5, DSCAML1, DST, DTNB, DUSP4,
DYM, DYNC1LI2, EAPP, EBF1, ECHDC2, ECI1, EEF2K, EFNA5, EGFR, EHBP1, EIF2AK2, EIF2AK4, EIF2S1, ELF3, ELOVL6, EML4, EMP1, ENAH, ENSA, EPB41L1, EPC2, EPN2, EPS8, ERC2, ERMP1,
ERRFI1, ESYT2, ETNK1, EVA1C, EXOC6, EYA4, EZR, FAF2, FAM107B, FAM13B, FAM168A, FAM177A1, FANCC, FBXL17, FBXL19, FCGBP, FDXR, FGD4, FGD6, FMNL2, FN1, FNDC3B, FOSL1, FOXP1, FRMD3,
FRY, FRYL, FZR1, GABRB3, GALNT15, GART, GBE1, GCC2, GDNF, GGA1, GIPC1, GMDS, GNB1, GNE, GOLM1, GOLT1B, GORASP2, GPATCH8, GPCPD1, GPRC5A, GTF2I, HDLBP, HERC4, HIBADH, HIBCH,
HIF1A, HIPK2, HM13, HNRNPA2B1, HNRNPF, HOMER1, HSDL2, HSPA4, IFT43, IGF2BP3, IMMP2L, INTS6, IP6K2, IRF3, IRS2, JADE1, JMJD1C, KAT6B, KATNBL1, KDM4C, KIF13B, KIF16B, KIF3B, KIFC3, KLF5,
KLHDC4, KMT2A, KMT2C, KMT5B, KTN1, LARP4B, LIMD1, LINGO2, LLGL2, LPGAT1, LPP, LRBA, LRRC23, LTBP3, MACF1, MACROD2, MACROH2A1, MAP2K4, MAP3K2, MAP4K3, MAPK1, MAPRE1, MAST2, MCPH1, MCU,
MDFIC, MDM2, MED13, MED13L, MEGF8, MEGF9, METTL16, MGMT, MISP, MKLN1, MLLT10, MLPH, MMP24, MNT, MPG, MRPL48, MRPS11, MRTFA, MSH3, MSI2, MTUS1, MUC5AC, MUC5B, MYO5A, MZF1,
N4BP2L2, NBAS, NCOA1, NCOA3, NCOA7, NCOR1, NCOR2, NDUFB2, NEDD4, NFAT5, NOL10, NONO, NOSTRIN, NQO1, NR2C1, NRCAM, NRG1, NSD1, NSMCE2, NT5C2, NUCB1, NUCKS1, OSBPL8, P4HA1, P4HB,
PANK2, PAPPA, PARD3B, PCNP, PDE3A, PDE4D, PDE7B, PDK4, PDXK, PECR, PER2, PGM2L1, PHACTR4, PHF21A, PHPT1, PHYKPL, PICALM, PIKFYVE, PKN1, PLCB1, PLD5, PLEKHH2, PLEKHM3, PLPP1, PMEPA1,
PMM2, POLR2L, PON2, PPIA, PPP1R12B, PPP2CB, PPP2R2A, PPP2R5C, PPP3CB, PPP4R1, PRKCA, PRPF38B, PSD3, PSMB7, PTBP3, PTGES2, PTPN12, PUS7, QRICH1, R3HDM1, RAB1A, RAB3B, RAB6A, RAI14, RALGAPA1,
RALGAPA2, RAP1B, RAPGEF2, RARS1, RASAL2, RBM33, RBM6, RBMS1, RERE, RFX2, RFX7, RGS17, RHPN2, RNF115, RNF19A, RNF43, RNGTT, RNPS1, RPAP2, RPL15, RPL32, RPL37A, RPL38, RPL7A, RPRD2,
RPS6KC1, RPS8, RRBP1, RSF1, RSU1, RUFY1, SARAF, SCAF11, SEC11A, SEL1L3, SERINC5, SERPINA2, SERPINE1, SERPINE2, SF3B1, SGMS1, SH3D19, SH3RF2, SHANK2, SIN3A, SIPA1L3, SLC12A2, SLC16A4, SLC20A2, SLC22A3,
SLC25A12, SLC25A16, SLC25A3, SLC35F3, SLC39A6, SLC41A2, SLTM, SMAD2, SMOC1, SND1, SOCS5, SP3, SPAG9, SPATS2, SPG11, SPIRE1, SPRED2, SRGAP1, SRPK1, SRPK2, ST3GAL3, ST3GAL5, STAT6, STAU1, STK38,
STRN, STRN3, STX5, STX8, SULF2, SYNJ2, TAF3, TANC2, TBC1D8, TCF20, TCF25, TCF7L2, TFAP2A, TFPI, THSD4, THSD7A, TLK2, TM9SF4, TMC5, TMC7, TMED10, TMEM41B, TMOD3, TNPO1, TNRC18,
TNRC6B, TOP1, TPM2, TRA2A, TRIM56, TRIO, TRPC4AP, TUBGCP5, TXNRD1, UBE2E1, UBE2K, UBE3B, UBE3C, UBR1, UBTF, UGDH, UPF3B, USP3, USP34, USP53, USP8, UTRN, VDAC1, VDAC2, VEZT,
VPS13C, VPS35L, VTI1A, VWA8, WASHC5, WDFY3, WIPF1, WWC1, XPOT, XPR1, YAP1, YBX3, ZBTB1, ZCCHC7, ZDHHC17, ZFAND3, ZFC3H1, ZFHX3, ZNF148, ZNF346, ZNF609, ZNF644, ZP3, ZSWIM6, ZZEF1
